Organism: Homo sapiens
Source: Enrichr library LINCS L1000 Chem Pert
Set type: genes differentially expressed after treatment with a drug or compound
Resource: https://clue.io/

Up-regulated or higher (68):
LETM1, ZNF787, ATXN2L, RAB11FIP2, COCH, SEC63, L1CAM, TAF1D, DCAF8, MVB12B, ARHGAP28, LPCAT4, CLN8, RBCK1, HES1, ATP2A3, ARHGAP19, ADAMTS8, HBB, IDH3A, ZNRF4, CNMD, ZP2, LILRB3, PPFIBP2,
PDE4DIP, GNAI3, ADCK2, ATP2B1, CADM4, ZNF84, ZNHIT3, KAT8, ZNHIT1, ZNHIT6, ZSCAN12, POLR1HASP, IGFBP1, VCAM1, ZYX, P2RY14, DIPK2B, ZPBP, ZNF839, GLO1, ARL2BP, ARHGAP35, RHOV, ZRSR2, LPGAT1,
DLEC1, DICER1, GYG2, ADARB1, CLOCK, ZNF473, ZNHIT2, HAX1, PRDM5, ZNF79, KIF14, KDM4A, ZNF93, ALOX5AP, LDB3, ZNF783, NOX4, COPZ1

Down-regulated or lower (90):
- DHRS2 (dehydrogenase/reductase 2)
- USP14 (ubiquitin specific peptidase 14)
- ZSCAN18 (zinc finger and SCAN domain containing 18)
- AMT (aminomethyltransferase)
- ALDOA (aldolase, fructose-bisphosphate A)
- COL8A1 (collagen type VIII alpha 1 chain)
- ZSCAN5A (zinc finger and SCAN domain containing 5A)
- GNG5 (G protein subunit gamma 5)
- PLS1 (plastin 1)
- OXA1L (OXA1L mitochondrial inner membrane insertase)
- KEAP1 (kelch like ECH associated protein 1)
- CD3E (CD3 epsilon subunit of T-cell receptor complex)
- IQGAP1 (IQ motif containing GTPase activating protein 1)
- TOMM70 (translocase of outer mitochondrial membrane 70)
- STAT5B (signal transducer and activator of transcription 5B)
- ERAP1 (endoplasmic reticulum aminopeptidase 1)
- DNAJC9 (DnaJ heat shock protein family (Hsp40) member C9)
- H2BC12 (H2B clustered histone 12)
- TRIB1 (tribbles pseudokinase 1)
- APLNR (apelin receptor)
- CALM1 (calmodulin 1)
- HDGFL3 (HDGF like 3)
- CREBL2 (cAMP responsive element binding protein like 2)
- PSMD2 (proteasome 26S subunit ubiquitin receptor, non-ATPase 2)
- CAPRIN2 (caprin family member 2)
- CCL18 (C-C motif chemokine ligand 18)
- CCL5 (C-C motif chemokine ligand 5)
- NOL3 (nucleolar protein 3)
- CGGBP1 (CGG triplet repeat binding protein 1)
- TNFRSF21 (TNF receptor superfamily member 21)
- RAI14 (retinoic acid induced 14)
- CDK2 (cyclin dependent kinase 2)
- CENPC (centromere protein C)
- TMEM258 (transmembrane protein 258)
- SLC25A16 (solute carrier family 25 member 16)
- DSN1 (DSN1 component of MIS12 kinetochore complex)
- ANXA11 (annexin A11)
- CDK1 (cyclin dependent kinase 1)
- FAM163A (family with sequence similarity 163 member A)
- PLOD3 (procollagen-lysine,2-oxoglutarate 5-dioxygenase 3)
- CTNND1 (catenin delta 1)
- SLC35F2 (solute carrier family 35 member F2)
- C6orf62 (chromosome 6 open reading frame 62)
- FAM120A (family with sequence similarity 120 member A)
- H2BC5 (H2B clustered histone 5)
- EPRS1 (glutamyl-prolyl-tRNA synthetase 1)
- TARBP1 (tRNA guanosine 2 -O-methyltransferase TARBP1)
- CD44 (CD44 molecule (IN blood group))
- DPM2 (dolichyl-phosphate mannosyltransferase subunit 2, regulatory)
- DPYD (dihydropyrimidine dehydrogenase)
- EML3 (EMAP like 3)
- VPS28 (VPS28 subunit of ESCRT-I)
- TRAPPC14 (trafficking protein particle complex subunit 14)
- ALDH4A1 (aldehyde dehydrogenase 4 family member A1)
- KIF5C (kinesin family member 5C)
- LOC100287483
- ARTN (artemin)
- CGREF1 (cell growth regulator with EF-hand domain 1)
- HFE (homeostatic iron regulator)
- SYNGR3 (synaptogyrin 3)
- HADHB (hydroxyacyl-CoA dehydrogenase trifunctional multienzyme complex subunit beta)
- BRCA2 (BRCA2 DNA repair associated)
- EMX1 (empty spiracles homeobox 1)
- ABHD2 (abhydrolase domain containing 2, acylglycerol lipase)
- PMM2 (phosphomannomutase 2)
- ZMYM2 (zinc finger MYM-type containing 2)
- CD209 (CD209 molecule)
- AGTR2 (angiotensin II receptor type 2)
- LINC01565 (long independently transcribed non-coding RNA 1565)
- PTGER4 (prostaglandin E receptor 4)
- RAB27A (RAB27A, member RAS oncogene family)
- AMZ2 (archaelysin family metallopeptidase 2)
- LHCGR (luteinizing hormone/choriogonadotropin receptor)
- ASH1L (ASH1 like histone lysine methyltransferase)
- PAK6 (p21 (RAC1) activated kinase 6)
- SCP2 (sterol carrier protein 2)
- ZSCAN2 (zinc finger and SCAN domain containing 2)
- C2 (complement C2)
- ATG13 (autophagy related 13)
- ZDHHC6 (zDHHC palmitoyltransferase 6)
- BNC2 (basonuclin zinc finger protein 2)
- PVRIG (PVR related immunoglobulin domain containing)
- AOX1 (aldehyde oxidase 1)
- ZSWIM1 (zinc finger SWIM-type containing 1)
- PSMC6 (proteasome 26S subunit, ATPase 6)
- JADE2 (jade family PHD finger 2)
- IL4R (interleukin 4 receptor)
- GPAA1 (glycosylphosphatidylinositol anchor attachment 1)
- METRN (meteorin, glial cell differentiation regulator)
- ASGR2 (asialoglycoprotein receptor 2)

Set: CPC017 PHH 24H-er 27319 maleate-10.0
